Set: CPC013 PC3 6H-np-009169-10.0
Species: Homo sapiens
Database: Enrichr library LINCS L1000 Chem Pert
Set type: genes differentially expressed after treatment with a drug or compound
Resource: https://clue.io/

Up-regulated or higher (75):
APOE, BNC2, CLN3, DICER1, ATP6V1E1, NR0B2, CD81, EDA2R, PTK2B, APOOL, UBE2C, WSB2, HSPH1, P4HA2, RGS5, CNMD, POLD4, ALDH3A2, PTMA, KDM4B, COL1A1, BCL10, MAP4K5, SYNGR3, HEBP1,
LAP3, DDX18, RFX1, ABR, NOTCH1, HLF, OGT, ODR4, HSP90B1, IGHM, BCKDK, ANXA11, EP300, SMC1A, CCND2, NEMP1, CASKIN2, ATP6V0A2, MAPRE3, MAGEB2, PKLR, NR0B1, MELK, DNAI2, EIF3D,
WNT7A, DTL, PNOC, ALDOB, IRS4, CASP1, HLTF, ITGB3, FAM131B, XK, CLEC16A, BSPRY, GNG5, CLEC11A, ANK1, CCND1, EML3, RPL18, ADSS2, CAPRIN1, EI24, TG, CCNA2, ERG, SOX11

Down-regulated or lower (120):
- ACSBG1 (acyl-CoA synthetase bubblegum family member 1)
- ACTB (actin beta)
- ADAMTS7 (ADAM metallopeptidase with thrombospondin type 1 motif 7)
- ADAR (adenosine deaminase RNA specific)
- ADGRL4 (adhesion G protein-coupled receptor L4)
- ADM (adrenomedullin)
- AFM (afamin)
- AGPAT4 (1-acylglycerol-3-phosphate O-acyltransferase 4)
- AHR (aryl hydrocarbon receptor)
- AKT3 (AKT serine/threonine kinase 3)
- ALDH7A1 (aldehyde dehydrogenase 7 family member A1)
- ALG12 (ALG12 alpha-1,6-mannosyltransferase)
- AMACR (alpha-methylacyl-CoA racemase)
- API5 (apoptosis inhibitor 5)
- ARHGAP25 (Rho GTPase activating protein 25)
- ARHGAP28 (Rho GTPase activating protein 28)
- ARHGAP33 (Rho GTPase activating protein 33)
- ARHGEF17 (Rho guanine nucleotide exchange factor 17)
- ARID5B (AT-rich interaction domain 5B)
- ART3 (ADP-ribosyltransferase 3 (inactive))
- ASAP3 (ArfGAP with SH3 domain, ankyrin repeat and PH domain 3)
- ASB4 (ankyrin repeat and SOCS box containing 4)
- ATF1 (activating transcription factor 1)
- ATG12 (autophagy related 12)
- ATP2A3 (ATPase sarcoplasmic/endoplasmic reticulum Ca2+ transporting 3)
- B3GALT2 (beta-1,3-galactosyltransferase 2)
- B4GALT4 (beta-1,4-galactosyltransferase 4)
- BAHCC1 (BAH domain and coiled-coil containing 1)
- BAIAP2 (BAR/IMD domain containing adaptor protein 2)
- BBS10 (Bardet-Biedl syndrome 10)
- BHLHE40 (basic helix-loop-helix family member e40)
- BRF2 (BRF2 general transcription factor IIIB subunit)
- BTBD7 (BTB domain containing 7)
- CALM1 (calmodulin 1)
- CALU (calumenin)
- CAPNS1 (calpain small subunit 1)
- CAPRIN1 (cell cycle associated protein 1)
- CASP10 (caspase 10)
- CCDC30 (coiled-coil domain containing 30)
- CCDC40 (coiled-coil domain 40 molecular ruler complex subunit)
- CD63 (CD63 molecule)
- CDKN1C (cyclin dependent kinase inhibitor 1C)
- CDKN2D (cyclin dependent kinase inhibitor 2D)
- CENPM (centromere protein M)
- CENPS (centromere protein S)
- CHRNA3 (cholinergic receptor nicotinic alpha 3 subunit)
- CHRNG (cholinergic receptor nicotinic gamma subunit)
- CLIP1 (CAP-Gly domain containing linker protein 1)
- COCH (cochlin)
- COX7A2 (cytochrome c oxidase subunit 7A2)
- CPNE6 (copine 6)
- CROCCP3 (CROCC pseudogene 3)
- CTSE (cathepsin E)
- CTTN (cortactin)
- CYP4A11 (cytochrome P450 family 4 subfamily A member 11)
- DCAF6 (DDB1 and CUL4 associated factor 6)
- DDX3X (DEAD-box helicase 3 X-linked)
- DIPK2B (divergent protein kinase domain 2B)
- DLGAP2 (DLG associated protein 2)
- DNMBP (dynamin binding protein)
- DRD2 (dopamine receptor D2)
- DUSP3 (dual specificity phosphatase 3)
- EID1 (EP300 interacting inhibitor of differentiation 1)
- ENPP1 (ectonucleotide pyrophosphatase/phosphodiesterase 1)
- ESRRG (estrogen related receptor gamma)
- F11R (F11 receptor)
- FERMT2 (FERM domain containing kindlin 2)
- FOXG1 (forkhead box G1)
- FTSJ1 (FtsJ RNA 2'-O-methyltransferase 1)
- FXYD6 (FXYD domain containing ion transport regulator 6)
- GABRP (gamma-aminobutyric acid type A receptor subunit pi)
- GAP43 (growth associated protein 43)
- GFPT1 (glutamine--fructose-6-phosphate transaminase 1)
- GGA2 (golgi associated, gamma adaptin ear containing, ARF binding protein 2)
- GPR161 (G protein-coupled receptor 161)
- H2BC8 (H2B clustered histone 8)
- HBB (hemoglobin subunit beta)
- HLA-DMA (major histocompatibility complex, class II, DM alpha)
- HNRNPH3 (heterogeneous nuclear ribonucleoprotein H3)
- HOOK1 (hook microtubule tethering protein 1)
- IDH3A (isocitrate dehydrogenase (NAD(+)) 3 catalytic subunit alpha)
- INHBE (inhibin subunit beta E)
- KIF14 (kinesin family member 14)
- KIF2C (kinesin family member 2C)
- LINC01565 (long independently transcribed non-coding RNA 1565)
- LSR (lipolysis stimulated lipoprotein receptor)
- MAPKAPK2 (MAPK activated protein kinase 2)
- MTERF3 (mitochondrial transcription termination factor 3)
- NCAPD3 (non-SMC condensin II complex subunit D3)
- NOS3 (nitric oxide synthase 3)
- NPR1 (natriuretic peptide receptor 1)
- NR1H2 (nuclear receptor subfamily 1 group H member 2)
- NRAS (NRAS proto-oncogene, GTPase)
- NUP133 (nucleoporin 133)
- NUS1P3 (NUS1 pseudogene 3)
- OR2B2 (olfactory receptor family 2 subfamily B member 2)
- P2RY14 (purinergic receptor P2Y14)
- PCM1 (pericentriolar material 1)
- RECK (reversion inducing cysteine rich protein with kazal motifs)
- SKIC2 (SKI2 subunit of superkiller complex)
- SNHG20 (small nucleolar RNA host gene 20)
- SPAG7 (sperm associated antigen 7)
- STAT5B (signal transducer and activator of transcription 5B)
- VAMP3 (vesicle associated membrane protein 3)
- ZNF783 (zinc finger protein 783)
- ZNF787 (zinc finger protein 787)
- ZNF79 (zinc finger protein 79)
- ZNF839 (zinc finger protein 839)
- ZNF84 (zinc finger protein 84)
- ZNF93 (zinc finger protein 93)
- ZNHIT1 (zinc finger HIT-type containing 1)
- ZNHIT2 (zinc finger HIT-type containing 2)
- ZNHIT3 (zinc finger HIT-type containing 3)
- ZNHIT6 (zinc finger HIT-type containing 6)
- ZPBP (zona pellucida binding protein)
- ZRSR2 (zinc finger CCCH-type, RNA binding motif and serine/arginine rich 2)
- ZSCAN12 (zinc finger and SCAN domain containing 12)
- ZSCAN16 (zinc finger and SCAN domain containing 16)
- ZYX (zyxin)
- ZZEF1 (zinc finger ZZ-type and EF-hand domain containing 1)
